# CPC004 HT29 6H-primaquine diphosphate-10.0

Organism: Homo sapiens
Source: Enrichr library LINCS L1000 Chem Pert
Set type: genes differentially expressed after treatment with a drug or compound
Resource: https://clue.io/

Up-regulated or higher (42):
- CDHR1 (cadherin related family member 1)
- CEACAM5 (CEA cell adhesion molecule 5)
- CEP97 (centrosomal protein 97)
- CASP10 (caspase 10)
- APOE (apolipoprotein E)
- ATF4 (activating transcription factor 4)
- NPC1 (NPC intracellular cholesterol transporter 1)
- DDIT4 (DNA damage inducible transcript 4)
- CERS4 (ceramide synthase 4)
- DLGAP1 (DLG associated protein 1)
- CRY2 (cryptochrome circadian regulator 2)
- ARHGAP25 (Rho GTPase activating protein 25)
- CMKLR1 (chemerin chemokine-like receptor 1)
- SH3BP5 (SH3 domain binding protein 5)
- ELAVL1 (ELAV like RNA binding protein 1)
- ARHGEF15 (Rho guanine nucleotide exchange factor 15)
- CCND3 (cyclin D3)
- RAC2 (Rac family small GTPase 2)
- EPHA3 (EPH receptor A3)
- FOXA2 (forkhead box A2)
- GMCL1 (germ cell-less 1, spermatogenesis associated)
- ANXA7 (annexin A7)
- CCDC106 (coiled-coil domain containing 106)
- VAV3 (vav guanine nucleotide exchange factor 3)
- TSPAN3 (tetraspanin 3)
- MVB12B (multivesicular body subunit 12B)
- MNAT1 (MNAT1 component of CDK activating kinase)
- EDEM3 (ER degradation enhancing alpha-mannosidase like protein 3)
- CD4 (CD4 molecule)
- CTBP2 (C-terminal binding protein 2)
- GNA15 (G protein subunit alpha 15)
- ERLIN1 (ER lipid raft associated 1)
- PTK2B (protein tyrosine kinase 2 beta)
- C5 (complement C5)
- CEP83 (centrosomal protein 83)
- GDF10 (growth differentiation factor 10)
- CENPM (centromere protein M)
- HLF (HLF transcription factor, PAR bZIP family member)
- AMZ2 (archaelysin family metallopeptidase 2)
- CLDN7 (claudin 7)
- KAT6A (lysine acetyltransferase 6A)
- FASN (fatty acid synthase)

Down-regulated or lower (22):
- REEP4 (receptor accessory protein 4)
- COL4A3 (collagen type IV alpha 3 chain)
- PKLR (pyruvate kinase L/R)
- ERG28 (ergosterol biosynthesis 28 homolog)
- SHB (SH2 domain containing adaptor protein B)
- WNT7A (Wnt family member 7A)
- FZD9 (frizzled class receptor 9)
- CAPN10 (calpain 10)
- BTF3P11 (basic transcription factor 3 pseudogene 11)
- SNHG20 (small nucleolar RNA host gene 20)
- ABCE1 (ATP binding cassette subfamily E member 1)
- SOX11 (SRY-box transcription factor 11)
- DENR (density regulated re-initiation and release factor)
- WSB2 (WD repeat and SOCS box containing 2)
- LMF2 (lipase maturation factor 2)
- PRR5 (proline rich 5)
- SYNRG (synergin gamma)
- P2RY2 (purinergic receptor P2Y2)
- CEP104 (centrosomal protein 104)
- RECK (reversion inducing cysteine rich protein with kazal motifs)
- IER3IP1 (immediate early response 3 interacting protein 1)
- FOXM1 (forkhead box M1)
